3hr bendazac
Rattus norvegicus, Enrichr library TG GATES 2020

Set type: genes differentially expressed in rat or human cells and tissues after a compound
Resource: https://toxico.nibiohn.go.jp/english/

Genes (85):
Ablim3 Acot4 Acsm3 Akap8l Akr1c1 Por Arhgef3 B4galnt1 Bmpr2 C5l1 Ccdc137 Cdkl5 Cemip2 Cib2 Cldn25 Coq5 Cpt1a Cpt2 Crb3 Crem Dph5 Ech1 Ednra Flcn Fmo3
Fnip1 Foxo3 Frmd4b Gadd45b Gjb2 H6pd Hamp Id4 Igfbp1 Il6r Klf10 Klf11 Klf9 Leo1 Lmo7 LOC102546784 Lpin1 Lyz2 Mcpt1 Mt2 Mtmr7 Mtss1 Nceh1 Nim1k Nr0b2
Ogfod3 Onecut2 Pcsk9 Pdzph1 Pdzrn3 Phlda3 Pla2g12a Pnn Prss32 Rab30 Rarb Rcan1 Rhpn2 Rnf144a Rpp38 Rsrp1 S1pr2 Simc1 Slc10a2 Slc1a3 Slc22a5 Slc22a8 Slc25a33 Smad7 Stambpl1
Stard4 Sv2b Syne1 Tbx3 Thoc5 Tra2a Wwc1 Xiap Zfp207 Zfp933
